Organism: Homo sapiens
Source: Enrichr library RNAseq Automatic GEO Signatures Human
Set type: genes differentially expressed between conditions of a GEO RNA-seq study

Up-regulated or higher (250):
CES4A, ALKBH6, WASH6P, MEGF6, LSS, SLC16A14, PGM5, C21orf58, ARRDC3, NBL1, HGH1, ATP1B1, MARCKS, AJM1, AMOT, EVL, AHSA2P, ZWINT, HMGCLL1, LDOC1, RAMP3, BRINP3, FILIP1L, KLHL4, SPPL2B,
ADCY1, TFF3, MAP3K6, SPIN3, SKIC2, NAPRT, PRPF3, LRRC14, C20orf204, SLITRK6, FAM156A, OSBPL7, NOXA1, MAPK12, PAQR4, CCDC74B, TEDC1, BMP7, KCNJ3, HMGN2, CCDC142, MAMDC4, LTB4R2, EFEMP1, ULK3,
SCD, PCP4, VGF, MAPK15, LENG8, XYLT2, KHDC4, ZSWIM5, IL1R1, ABCB6, PLEKHF2, CRLF1, ENO3, BMP5, PAQR6, SLC4A10, CRISP3, RECQL5, TENT5A, TM4SF19-DYNLT2B, ABCC5, CDH18, ASPG, SLC27A3, ATAD3B,
GPT, CHKB, NPIPA1, TMEM205, RBM5, RHPN1, PFAS, PMP22, CREBZF, RP4-583P15.15, TAF1C, GBA1LP, CHTF18, SLIT2, CLK2, MT-CO2, SELENBP1, CCDC159, SLC9A3, TM7SF2, PAN2, HAGHL, H2AC11, OXCT1, PCDH10,
SOX2, IRX3, ATG16L2, ASCL1, ARMC9, NPDC1, SACS, MST1, RCCD1, KITLG, GRIN1, WDR97, COQ4, CCNL1, ANAPC2, HEMK1, SOCS2, RASGEF1B, DLG2, MAN2C1, NEURL4, GPATCH2, P2RX2, ACCS, CITED2,
WDR90, RHOT2, GOLGA8B, FANCA, CCNL2, SFXN2, CDK10, LMNTD2, SREBF1, IGFBP2, MROH6, ID2, ZNF841, ZNF276, TTC14, TMTC2, NOL3, POLD1, MAOB, JMJD7-PLA2G4B, CLK4, MXD3, PNKP, LIME1, ZNF525,
MTERF2, MAPK8IP3, RECQL4, ACAP1, TONSL, CTNNAL1, DLL1, TNS2, GFRA1, GOLGA8A, SF3A2, NUDT14, NRBP2, CDH12, FZD8, AC024560.3, TFRC, POLM, TP73, ZNF335, UAP1L1, HAUS5, CLK1, ABCG2, PCDH7,
POLE, MYO15B, CRELD1, PRRT2, ZDHHC22, COL6A1, D2HGDH, BAIAP3, EME2, PGGHG, INO80E, RTEL1-TNFRSF6B, CLUHP3, AFG3L1P, EPHA6, ZDHHC11, ALDH6A1, CCDC183, H2BC14, MMP16, PRSS53, PLEKHH2, CA5B, XXBAC-BPG246D15.9, PLEKHM1P1,
DKK1, TRIM41, TEDC2, CCDC78, TPR, FAM193B, ING5, RERG, NCAM2, LTB4R, NSUN5P1, SPIRE2, FLRT3, RSRP1, HMGN3, WASH5P, MZF1, HSF4, SLC43A2, KNTC1, DOC2A, GSTZ1, TUBGCP6, APBB3, ERBB4,
TKFC, NELL2, TRIM45, SMAD6, ZNF43, MATCAP1, PCED1A, C6orf141, KIFC2, SULF1, DLX1, MYL5, AMH, RNASEH2A, TMEM141, CUL7, ROBO1, OSGEP, ARFRP1, TMEM120B, FGFR4, ANO9, SHH, ODC1, OPLAH

Down-regulated or lower (250):
ARRB1, TTC9, PABPC1, SLC7A5, GLUL, PIM1, LGALS3, PSG9, CLCF1, PLOD2, SLC27A2, ADGRF4, ARHGAP5, KLF4, LMCD1, PARP14, TIMP3, FGD3, SPTBN1, NRP1, LMO7, TAB2, CADM1, CROT, MYC,
SYTL2, MSI2, LCE1F, SEC14L1, PLCD3, P2RY2, C1QTNF6, CTSD, PGCKA1, BCAR3, AGO2, PAPSS2, TINCR, AQP3, NTN4, MXD1, C1orf21, RUNX1, PLAAT3, BMERB1, RBMS1, TMPRSS2, BDKRB2, DSC2, C14orf132,
SORT1, FNDC3B, CASK, HECW2, B4GALT1, TRAFD1, INAVA, SPNS2, CD59, CMAHP, NEBL, FN1, SYT10, FOXN3, FOXC1, MSMB, SMAD3, ABCC1, TSPAN15, ELF1, RAB31, AMER2, EDN1, MTSS1, IL4R,
EZR, SRGAP1, CAPN2, MYEOV, KRT81, PAPOLA, SERPINA3, CA12, CTSH, MAP4K3, HES1, IGSF1, CAPN13, AK4, ECE1, SYTL5, SPECC1, BCAS1, CAST, RDX, CAV1, S1PR3, SAMD9, GSN, EEIG1,
DUSP5, JAK2, PRSS23, KTN1, GAN, MYOF, ABHD2, EPAS1, DTX3L, ATP8A2, AREG, STOM, ABLIM1, HIGD1A, TACSTD2, TMEM40, PEX11A, ANO6, TP53INP1, A4GALT, ZNF488, LHFPL2, OSBPL10, LAPTM4A, CELSR2,
GPD1L, TMPRSS4, CAV2, GLRA3, SOX9, PACS1, MGLL, TXNRD1, GDF15, RAB11FIP1, PTPN12, TPD52, NEDD9, PCBP2, MUC16, GASK1B, IFFO2, PARP9, SCCPDH, ABCC3, ZMIZ1, EPHA2, BRWD3, KRT16, AFAP1L2,
TBL1XR1, GSTM3, FUT8, IGFBP4, SLC39A10, RHOBTB3, FLNB, RALGPS2, HMGA1, ZMAT3, QSOX1, JUP, INPP4B, BAG1, BTG2, LOXL4, SERPINA5, HSPB8, BATF, NPY1R, KIAA1217, ESRP1, JAK1, RASGRP1, SGPP1,
GPRC5A, STUM, WWP1, GPR37L1, HNMT, DRAM1, SPATS2L, RAPH1, PERP, ITGAV, STK39, PTPRE, TSC22D3, KLK6, ITGA5, PALLD, CEACAM6, CCDC6, USP3, CCND1, ST3GAL1, ZNF462, PBX1, DNMBP, NECTIN1,
NAV2, STAU1, CASTOR3P, SEMA5A, SEMA3C, KRT6A, DOP1B, STK38, FRK, ANXA9, GRHL1, SAMD12, GATAD2B, SLC1A2, DOCK8, TANC2, TNFSF10, MAP3K1, DYNLT3, FXYD3, DHRS3, MYO18A, ANXA8L1, HIF1A, ELF3,
LAMA3, MPZL2, THSD4, ANXA8, SLC35F6, SUSD4, PLCXD3, FBXO32, SHB, ACKR3, CD109, LITAF, SDC1, C6orf132, RASEF, IGHE, KSR1, LDLRAD4, DIAPH1, CYP24A1, IGFBP5, S100A14, PDLIM1, TPM4, GCOM1

Set: Krab Zfp568 Trim28-Mediated Abnormal GSE146769 2
Study: GSE146769
